Group Medulloblastoma Orthotopic Digoxin GSE115542 1
Homo sapiens, Enrichr library RNAseq Automatic GEO Signatures Human

Study: GSE115542
Set type: genes differentially expressed between conditions of a GEO RNA-seq study

Up-regulated or higher (250):
ABL2, AC240274.1, ACADVL, ACTG1, ADCYAP1, AGRN, AKT3, ANXA5, AP5M1, ARF4, ARFGEF1, ARHGEF2, ARPP21, ASAP1, ATF6, ATOH7, AUTS2, BCL11B, BOP1, BRD2, BTF3, C1orf198, CACNA1G, CALR, CANX,
CCNI, CCT3, CDH2, CDKAL1, CER1, CHD3, CHGA, CHRM3, CLGN, CNOT7, COBL, COPA, CPNE3, CREG1, CTNNA1, CTSB, CYC1, CYRIB, DAP3, DCAF13, DDX3Y, DGAT1, DISC1, DMD, DRAXIN,
DSG2, DSP, DUSP10, EEF1A1, EEF1D, EEF1G, EIF3E, EIF3H, EIF4A1, ELOVL2, EMP2, FAM8A1, FBXO25, FDFT1, FGF11, FILIP1L, FOXO6, GABARAPL1, GALNT2, GAS7, GLUL, GPR153, GPR176, GPX3, GRINA,
GS1-304P7.2, H2AC6, HDGF, HGSNAT, HLX, HOOK3, HOXC8, HSP90AB1, HSPA5, HSPA8, HSPB1, IGSF9, ISLR2, KCNMA1, KCNQ3, KERA, KIF21B, KIFAP3, KIFC2, KITLG, L1CAM, LAPTM4A, LDHA, LHX2, LIMD2,
LRATD1, LRATD2, LRRC75A, LRRK1, LRRN1, LUM, MAB21L1, MAF1, MAP3K4, MARCKS, MCC, MEF2D, MGAT1, MIA3, MTARC1, MTDH, MYBBP1A, MYC, MYO10, MYO6, NANOS1, NCOA7, NCSTN, NDUFB9, NEFL,
NEIL2, NELL2, NIBAN2, NPM1, NPR3, NR2F1, NRG1, NSD3, NUDT3, NUP93, PABPC1, PALMD, PBX1, PCDH9, PFKL, PJA2, PLEC, PLOD2, PNRC1, POLR3D, PPM1D, PPP1R16A, PPP2CB, PPP2R2A, PRDX1,
PRTG, PSAP, PSMD14, PTK2, PTPRD, PTPRF, PTPRN, PUF60, PWP2, QKI, RAB2A, RACK1, RB1CC1, RCOR2, RIMS3, RPL10A, RPL12, RPL13, RPL15, RPL17, RPL21, RPL24, RPL26, RPL3, RPL30,
RPL35A, RPL37, RPL41, RPL7, RPL8, RPLP0, RPRML, RPS10, RPS12, RPS14, RPS18, RPS2, RPS20, RPS23, RPSA, RRAGD, SARAF, SDCBP, SDHC, SDK2, SEMA5B, SEMA6D, SERINC1, SERP1, SH3BP5,
SI, SIPA1L2, SLC38A5, SNAP25, SND1, SNX3, SOX6, SPON2, SQSTM1, SREBF1, SSBP3, SSR1, SSX1, SSX4, SSX4B, SSX6P, STMN2, SUCO, TAGLN2, TBC1D23, TCEA1, TDRP, TEAD1, TGFB3, TLE2,
TMEM123, TNKS, TNNI1, TNPO1, TPD52, TPT1, TPTEP1, TRAM1, TRIM58, TSPYL5, TTR, UBR5, UQCRB, VANGL2, VIRMA, VPS28, WASF1, WFIKKN2, XPO4, YES1, YWHAE, YWHAZ, ZBTB18, ZDHHC20P4, ZFPM2

Down-regulated or lower (250):
TMSB4X, ZNF772, NCAPG2, DOCK4, SAE1, SMARCE1, ZBTB38, KIAA1549L, HMGB3, CIT, CNTNAP2, ASS1, AGAP1, TUBA1B, KIF1A, ZNF219, PPP1CC, AC011043.1, ZNF268, MYBL2, TCAF1, MICAL3, NUDT21, SV2B, CCNB2,
WASF3, TBCE, EIF4E, BASP1, NECTIN1, IDH2, SLC5A3, PPM1A, DDX5, COL6A1, ILF3, SKA2, TUB, ATP2A2, GNAO1, EML5, FOXN4, MT-ND1, KCNC2, ZNF714, KIF5C, ADGRL1, UHRF1, MCM7, ALG10B,
NCAPD2, SEPTIN3, LPCAT1, EOMES, DPYSL5, RP11-382A20.3, PCDHB3, MED13L, CAMK4, TAOK1, SUZ12, ZDHHC22, ERBB4, E2F1, FOXG1, GPM6A, SLC6A8, HIPK2, RRM2, STOX2, NSUN4, CHGB, SPEG, ZNF431, SMARCA4,
ARID4B, KCNA5, PRKX, RHBDL3, DGKB, GPR12, ROBO3, ARHGAP11A, CSPG5, IRF2BP2, MYCN, RAN, SON, RACGAP1, TACC3, TIMELESS, HERC2P2, CACNA2D1, SMC1A, SPAG5, ACTB, LRP3, TBC1D5, CPE, SACS,
TMOD2, PRSS12, MAD2L1, PRNP, RCN2, SPOCK1, AMER2, HMGCS1, SORCS2, HNRNPUL2, GGPS1, TRIB2, ZNF721, NFIX, CPLX3, PHF14, TSPAN3, BIRC5, SPTBN1, LBH, SLAIN1, NTRK3, MYO1B, SUPT16H, OPA1,
FGF23, CASP3, ONECUT2, GABRG2, HPCAL1, DDX1, CAMSAP1, NSD2, TTC3, GRIK1, YWHAH, GPRIN3, HLTF, TARBP1, SETBP1, MT-CO3, PHF21B, ZFHX4, AFAP1, UCP2, TOP2A, EPHA8, ADGRG1, MAPK6, EID1,
SLC17A6, CEP68, INSM1, ZNF92, UBR7, NRN1, CDH18, TMX4, PTN, HMGB1, TMPO, GINS2, HECTD4, GAPDH, HNRNPAB, STIL, MGAT5, CRX, PRC1, PSIP1, CEBPG, IGSF21, HSBP1, EPM2AIP1, GNB3,
ZKSCAN1, RBFOX2, GABPB1, PHACTR1, CKAP2L, PHLDA1, RNF144A, ATCAY, ARL6IP1, FOXN3, JADE1, ATPAF1, PCDHGB7, MAP3K13, YWHAG, CDKN1B, TUBA1A, PCDH17, MSI1, RND3, KIF18B, CERK, TSPAN5, COXFA4, YWHAQ,
NBAS, NCAN, PDXP, DCC, COTL1, H2AZ2, DLG3, NOVA2, CDK5R1, TUBB3, PLPPR4, SINHCAF, MAP2, NUSAP1, FANCA, GPHN, ELAVL4, GNG4, CLASP2, CAMK1D, EIF5, GOLM1, HMGB2, ARPP19, ANKRD13A,
FAM171B, ARHGEF40, CAMK2N1, GDAP1L1, DNMT1, USP22, TCF4, ZNF121, B4GALT5, ACAD11, NKX6-1, PPIA, ZNF804A, HEATR1, SLC38A1, RPS6KL1, CKB, LHX1, DNM1, BCAT1, SMC2, MACROH2A2, RNF157, REPIN1, EFCAB14
